Organism: Homo sapiens
Source: Enrichr library LINCS L1000 Chem Pert
Set type: genes differentially expressed after treatment with a drug or compound
Resource: https://clue.io/

Up-regulated or higher (3):
ACKR3, CDC20, LTBP2

Down-regulated or lower (7):
- COL6A3 (collagen type VI alpha 3 chain)
- CRABP1 (cellular retinoic acid binding protein 1)
- FSTL1 (follistatin like 1)
- PNMA2 (PNMA family member 2)
- PSMB8 (proteasome 20S subunit beta 8)
- SOX9 (SRY-box transcription factor 9)
- ZBTB18 (zinc finger and BTB domain containing 18)

Gene list: LJP008 A549 24H-PFI-1-0.37
